Gene set: ethanol escherichia coli gpl3154 gse3665 chdir
Species: Homo sapiens
Database: Enrichr library Drug Perturbations from GEO 2014
Study: GSE3665
Set type: genes differentially expressed after treatment with a drug or compound
Resource: http://www.ncbi.nlm.nih.gov/geo/

Up-regulated or higher (2194):
AASDHPPT, ABRB, ACCA, ACCD, ACEK, ACKA, ACP3, ADA, ADD, ADIY, AEFA, AFUB, ALAS1, ALDOB, ALKA, ALR, AMIB, AMPC, ANSB, APAH, APHA, ARAA, ARAC, ARCZ, ARGD,
ARGF, ARGH, ARGT, AROB, AROC, AROK, ARSC2, ARTI, ARTJ, ARTP, ASCB, ASLA, ASLB, ASNA, ASNC, ASPS, ATP5IF1, ATPB, ATPC, AVTA, BAES, BASR, BAX, BCSA, BETA,
BETB, BETI, BETT, BFR, BGLH, BGLX, BIOD, BIOH, BIRA, BISC, C0008, C0036, C0039, C0119, C0163, C0253, C0254, C0255, C0259, C0260, C0264, C0270, C0272, C0275, C0279,
C0280, C0284, C0288, C0289, C0290, C0294, C0303, C0305, C0307, C0311, C0314, C0316, C0319, C0320, C0330, C0335, C0336, C0338, C0339, C0345, C0349, C0357, C0361, C0363, C0381,
C0398, C0409, C0412, C0414, C0417, C0426, C0428, C0441, C0444, C0460, C0463, C0550, C0638, C0650, C0756, C0757, C0759, C0760, C0762, C0763, C0795, C0852, C0881, C0936, C0939,
C0940, C0941, C0942, C0947, C0948, C0950, C0951, C0953, C0955, C0956, C0959, C0960, C0961, C0962, C0964, C0965, C0967, C0971, C0972, C0973, C0976, C0977, C0978, C1035, C1036,
C1041, C1089, C1091, C1102, C1111, C1172, C1173, C1174, C1175, C1186, C1188, C1189, C1190, C1191, C1192, C1194, C1197, C11orf98, C1205, C1213, C1224, C1260, C1261, C1264, C1268,
C1273, C1276, C1288, C1290, C1292, C1293, C1414, C1415, C1422, C1424, C1436, C1439, C1441, C1451, C1452, C1453, C1454, C1455, C1459, C1460, C1461, C1462, C1463, C1464, C1465,
C1469, C1478, C1483, C1487, C1488, C1491, C1493, C1494, C1495, C1496, C1498, C1499, C1505, C1506, C1524, C1526, C1534, C1538, C1550, C1551, C1554, C1555, C1573, C1575, C1576,
C1581, C1591, C1592, C1615, C1655, C1691, C1692, C1694, C1761, C1762, C1763, C1764, C1765, C1766, C1809, C1810, C1833, C1882, C1883, C1884, C1936, C2047, C2145, C2155, C2201,
C2215, C2241, C2401, C2406, C2416, C2419, C2420, C2423, C2426, C2428, C2432, C2433, C2435, C2437, C2439, C2449, C2451, C2453, C2455, C2456, C2457, C2458, C2460, C2461, C2472,
C2473, C2483, C2484, C2485, C2492, C2498, C2502, C2503, C2506, C2510, C2514, C2520, C2521, C2523, C2528, C2643, C2662, C2727, C2729, C2806, C2893, C2924, C2925, C2988, C2992,
C3029, C3030, C3040, C3139, C3151, C3154, C3156, C3157, C3158, C3159, C3163, C3164, C3165, C3166, C3167, C3170, C3172, C3173, C3175, C3180, C3186, C3187, C3189, C3198, C3240,
C3241, C3242, C3243, C3302, C3304, C3338, C3339, C3353, C3385, C3387, C3388, C3389, C3391, C3392, C3393, C3395, C3396, C3397, C3398, C3400, C3401, C3403, C3404, C3405, C3406,
C3457, C3462, C3507, C3508, C3509, C3510, C3560, C3561, C3562, C3566, C3577, C3578, C3581, C3587, C3595, C3596, C3598, C3607, C3609, C3613, C3617, C3618, C3629, C3634, C3637,
C3643, C3644, C3645, C3646, C3648, C3650, C3651, C3654, C3656, C3657, C3658, C3661, C3662, C3663, C3664, C3672, C3675, C3676, C3677, C3680, C3686, C3689, C3713, C3716, C3734,
C3736, C3749, C3750, C3751, C3752, C3770, C3773, C3786, C3794, C3800, C3818, C3819, C3840, C3873, C3891, C3957, C3976, C3988, C4013, C4020, C4025, C4174, C4204, C4207, C4214,
C4222, C4265, C4277, C4279, C4280, C4310, C4362, C4363, C4375, C4398, C4407, C4420, C4435, C4481, C4482, C4483, C4484, C4485, C4492, C4495, C4496, C4497, C4501, C4502, C4503,
C4505, C4507, C4508, C4519, C4520, C4522, C4524, C4525, C4527, C4528, C4533, C4534, C4537, C4538, C4539, C4540, C4541, C4545, C4546, C4547, C4553, C4554, C4555, C4558, C4561,
C4564, C4567, C4568, C4570, C4575, C4605, C4642, C4645, C4728, C4745, C4748, C4757, C4758, C4759, C4760, C4761, C4762, C4763, C4764, C4765, C4766, C4769, C4771, C4772, C4774,
C4776, C4779, C4786, C4831, C4858, C4894, C4896, C4897, C4898, C4924, C4981, C4982, C4983, C4985, C4987, C5012, C5022, C5023, C5025, C5029, C5039, C5040, C5041, C5055, C5056,
C5060, C5065, C5075, C5078, C5132, C5143, C5148, C5149, C5156, C5162, C5163, C5166, C5167, C5176, C5196, C5197, C5215, C5225, C5296, C5297, C5299, C5301, C5302, C5330, C5346,
C5355, C5372, C5375, C5378, C5380, C5384, C5424, C5425, C5431, C5432, C5433, C5451, C5455, CADA, CAIC, CELA, CHUS, CHUT, CHUU, CHUY, CNDP2, COBT, CODB, CORA, CPXA,
CRA, CREB1, CRL, CRP, CRPPA, CSPA, CSRA, CSRC, CUEO, CUTA, CVPA, CXCL1, CXCL13, CXCL9, CYAA, CYBC, CYDA, CYDB, CYNT, CYP19A1, CYSA, CYSB, CYSD, CYSG, CYSI,
CYSM, CYSP, CYSQ, CYSU, DACA, DAM, DAMX, DAPF, DCUB, DDL, DEAD, DEGS1, DEOA, DEOD, DFRA1, DGKA, DGOD, DGOR, DICA, DKSA, DMSA, DMSB, DNAA, DNAB, DNAE,
DNAG, DNAN, DNAT, DPPB, DPPC, DPPD, DSDA, DSDC, DUT, DXS, EAEH, EBP, ECNA, ECPD, ECS0272, ECS0310, ECS0371, ECS0808, ECS0811, ECS1072, ECS1081, ECS1168, ECS1173, ECS1185, ECS1188,
ECS1190, ECS1200, ECS1226, ECS1250, ECS1335, ECS1336, ECS1406, ECS1529, ECS1534, ECS1537, ECS1544, ECS1575, ECS1577, ECS1581, ECS1588, ECS1593, ECS1775, ECS1941, ECS1962, ECS2142, ECS2166, ECS2180, ECS2186, ECS2270, ECS2281,
ECS2628, ECS2753, ECS2760, ECS2772, ECS2802, ECS2963, ECS2983, ECS3003, ECS3006, ECS4472, ECS4593, ECS4945, ECS4946, ECS4948, ECS4949, ECS4953, ECS4954, ECS4956, ECS4957, ECS4958, ECS4960, ECS4961, ECS4962, ECS4964, ECS4965,
ECS4966, ECS4967, ECS4968, ECS4969, ECS4970, ECS4972, ECS4973, ECS4974, ECS4976, ECS4978, ECS4979, ECS4981, ECS4982, ECS4983, ECS4984, ECS4986, ECS4987, ECS4989, ECS4993, ECS4995, ECS4996, ECS5296, ECS5377, ECS5391, ECS5399,
ECS5413, ECS5414, ECS5415, ECS5419, ECS5422, ECS5437, ECS5445, ECS5465, ECS5482, ECS5530, ECS5549, ECS5556, ECS5584, ECS5592, ECS5595, EEFSEC, ELAA, ELAC, EMRD, ENAH, ENO, ENTD, ENTE, ENTF, ENVZ,
ESCC, ESCV, ESPB, ESPD, EUTG, EVGS, EXOU, EXUT, F8, FABA, FABB, FABF, FABH, FABZ, FADA, FADB, FADE, FBPC, FDHD, FDNG, FDNI, FDRA, FEPA, FEPD, FEPG,
FFH, FFS, FHUB, FIEF, FIMA, FIMB, FIMI, FKLB, FKPA, FLDA, FLGB, FLGC, FLGE, FLGF, FLGI, FLHC, FLHD, FLIM, FLIR, FMT, FOCA_2, FOCF, FOLA, FOLB, FOLK,
FOLP, FPR1, FRDB, FRDC, FRDD, FRR, FRVR, FRVX, FRWB, FTN, FTRA, FTSB, FTSK, FTSN, FTSY, FUCP, FUMB, FURIN, FUSA, FXN, GABD, GABT, GADA, GADY, GALM,
GALU, GARR, GATB, GATC, GATY, GCAT, GCVB, GGT, GIDA, GIMAP5, GLCB, GLCE, GLDA, GLF, GLGA, GLGC, GLGX, GLIS3, GLMM, GLMS, GLMU, GLMZ, GLNE, GLNL, GLPB,
GLPC, GLPD, GLPG, GLPQ, GLPR, GLPT, GLRX5, GLTA, GLTD, GLTF, GLTS, GLTX, GLUL, GNAS, GND, GNTP, GPHN, GPMM, GPT, GREA, GREB, GRXC, GSHA, GSHB, GTRB,
GUAA, GUAB, GUAC, GUK1, GUTQ, GYRA, GYRB, HDEA, HDEB, HDED, HEMG, HEMN, HEMX, HEMY, HEPA, HFLC, HFQ, HISD, HISI, HISJ, HISL, HISS, HLPA, HLYC, HMUV,
HNS, HOFC, HOKB, HOLC, HOLD, HOMER2, HPT, HRPB, HSD17B8, HSDM, HSDR, HTR1D, HTRA1, HTRB, HUPB, HYBA, HYBB, HYBC, HYBD, HYBE, HYCB, HYDH, HYFG, HYPF, IADA,
IAP, ICC, IFNA17, IHFA, ILES, ILVA, ILVD, ILVG, ILVM, ILVY, INFB, INFC, INSB, INSN, INTC, INTT, INTZ, IRAD, IROB, IROE, ISPA, ISPB, ISRA, ITLN1, IUCA,
IUCB, IUCC, IUCD, IUTA, IVBL, KATG, KDPB, KDPD, KDTA, KEFC, KGTP, KITLG, KPSD, KPSS, LACA, LACY, LACZ, LDCC, LEPA, LEUA, LEUB, LIGA, LIGB, LINC01554, LIPA,
LIVF, LIVJ, LIVK, LIVM, LLDR, LMO7, LNCARGI, LOLB, LOLE, LOMK, LOMR, LOMU, LPP, LPXA, LPXC, LPXD, LRHA, LSPA, LYPLA2P1, LYSS, LYXK, MAF, MAGEA3, MALP, MALQ,
MALT, MALZ, MARB, MATB, MCAT, MCHB, MCHC, MDLA, MDTM, MELA, MELB, MENB, MENC, MENE, MENG, METF, METG, METJ, METK, METTL2B, MFD, MGTA, MIOC, MLTD, MMP19,
MMUP, MNMA, MOEA, MOEB, MOLR_B, MOLR_D, MPPA, MRAW, MRCA, MREB, MREC, MRPL36, MTLR, MTR, MUKB, MUKF, MURA, MURP, MURQ, MUTL, MUTS, NADB, NAGC, NAGS, NANT,
NAPA, NARH, NARY, NARZ, NCR3, NDK, NFNB, NHAA, NIKB, NIKC, NIKD, NIKE, NINL, NIRB, NIRC, NIRD, NLPA, NR2E3, NRDA, NRDB, NRDD, NRDF, NRDG, NRFA, NRFE,
NTPA, NUOF, NUOG, NUSA, NUSB, NUSG, OBGE, OPPA, OPPC, ORDL, OSME, OTSB, PAAY, PAFAH1B1, PANB, PANC, PAPD, PAPD_2, PAPJ, PARC, PARE, PBPC, PCDH8, PCNB, PDHR,
PEPD, PEPE, PEPP, PERM, PFAS, PFKM, PFLA, PGI, PGM, PGTA, PGTB, PGTC, PGTP, PHEA, PHEP, PHNA, PHNC, PHNE, PHNG, PHNH, PHNI, PHNJ, PHNK, PHNL, PHNM,
PHNP, PHOU, PITB, PLDA, PLDB, PLSB, PLSX, PNP, POLB, POTA, POTB, POTD, POTF, PPA, PPC, PPIC, PPK, PPRC1, PRFB, PRFC, PRIA, PRIB, PRIC, PRMB, PRNP,
PROV, PRPB, PRPD, PRPE, PRPF40A, PRPF40B, PRPR, PSD, PSPF, PSRD, PTA, PTDSS1, PTSA, PTSG, PTSI, PTSN, PURD, PURF, PURM, PURR, PUTA, PYRD, PYRG, PYRL, QUEA,
RADC, RARD, RBFA, RBKS, RBN, RECB, RECE, RECF, RECG, RECJ, RECQ, REXO1L1P, RFAB, RFAC, RFAD, RFAF, RFAG, RFAI, RFAJ, RFAL, RFAP, RFAQ, RFAS, RFAY, RFAZ,
RFBA, RFBB, RFBC, RFBD, RFBX, RFC, RFE, RFFG, RHAD, RHLB, RHO, RHOL, RIBD, RIBF, RIBH, RIMI, RIMM, RLML, RLPB, RNB, RNC, RNF2, RNPA, RNPB, RPH,
RPIB, RPIR, RPLA, RPLB, RPLC, RPLD, RPLE, RPLF, RPLI, RPLJ, RPLK, RPLL, RPLM, RPLN, RPLO, RPLP, RPLQ, RPLR, RPLS, RPLT, RPLU, RPLV, RPLW, RPLX, RPLY,
RPMB, RPMC, RPMD, RPME, RPMF, RPMG, RPMH, RPMI, RPOA, RPOB, RPOC, RPOH, RPOZ, RPSA, RPSB, RPSC, RPSD, RPSE, RPSF, RPSG, RPSH, RPSI, RPSJ, RPSK, RPSL,
RPSM, RPSN, RPSO, RPSP, RPSQ, RPSR, RPSS, RPST, RPSU, RRFC, RRSD, RSMD, RSUA, RTCA, RTCB, RTCR, RTN, RTTR, RUS, RUVC, RYBB, RYFA, SAPA, SAT1, SBCC,
SBCD, SDAB, SDAC, SECE, SECG, SECY, SEPZ, SERB, SERPINA2, SERS, SETC, SETD2, SFAB, SFMC, SGAE, SGAU, SGBE, SGCX, SIDI, SITB, SITC, SLC19A2, SLMA, SLP, SLPA,
SLYA, SLYD, SLYX, SMDT1, SMS, SMTA, SODB, SOX3, SPAG9, SPEA, SPEB, SPED, SPEE, SPEF, SRLA, SRMB, SSB, SSPA, SSRS, SSUB, STX2, SUCA, SUGE, SUHB, TALC,
TATA, TATD, TATE, TDCB, TDCC, TDCD, TDCE, TDCG, TDH, TELO2, TERE_2, TERF_2, TERW_2, TERZ_2, TFF, THEMIS, THIC, THIG, THIH, THIJ, THIM, THIP, THIS, THRC, THRL,
THRS, THYA, TIG, TIR, TNAL, TOLA, TOLB, TOPB, TORA, TORS, TP53INP2, TPIA, TRIM25, TRMB, TRMD, TRME, TRPB, TRPD, TRPE, TRPS, TRUB, TRXA, TSF, TTR, UBIB,
UBIE, UBIF, UCPA, UGPC, UHPA, UHPT, UIDR, ULAA, UPP, UREF_2, USG, UTP25, UVRA, UVRB, UVRD, VALS, WAAU, WBBI, WBBJ, WBBK, WBBL, WCAB, WECC, WECE, WECG,
WRBA, WZXC, WZXE, XAPR, XASA, XERC, XTHA, XYLR, YAAF, YAAX, YABF, YABI, YABN, YABO, YABP, YACL, YADB, YADC, YADD, YADN, YAEL, YAES, YAET, YAFL, YAFM,
YAFP, YAGA, YAGB, YAGE, YAGF, YAGG, YAGH, YAGI, YAGJ, YAGR, YAGS, YAGT, YAGW, YAGX, YAHE, YAHF, YAHG, YAHJ, YAHK, YAIB, YAJD, YAJG, YAJK, YAJO, YBAL,
YBAU, YBAZ, YBBB, YBBI, YBBP, YBBT, YBBZ, YBCN, YBCZ, YBDH, YBDS, YBEB, YBER, YBES, YBEW, YBFE, YBFF, YBFP, YBGE, YBGP, YBHG, YBHI, YBIN, YBIP, YBIS,
YBIT, YBIW, YBJD, YBJM, YCAO, YCAR, YCBO, YCBS, YCCF, YCCW, YCDB, YCED, YCEG, YCFF, YCGH, YCGN, YCGR, YCHF, YCHS, YCIA, YCIL, YCIR, YCJF, YCJQ, YCJS,
YCJU, YCJW, YCJX, YDCA, YDCM, YDCP, YDCR, YDCT, YDDE, YDDH, YDDM, YDDO, YDDQ, YDEF, YDEJ, YDFZ, YDGF, YDGH, YDHC, YDHT, YDIS, YDJC, YDJQ, YEAU, YEAY,
YEBC, YEBT, YEBY, YECO, YECP, YEDD, YEDE, YEEF, YEGB, YEGD, YEGE, YEGK, YEGN, YEGQ, YEGU, YEHB, YEHC, YEHH, YEHI, YEHQ, YEHX, YEIA, YEIJ, YEIN, YEIP,
YEIS, YEIT, YEJK, YFAE, YFAL, YFAQ, YFAS, YFBG, YFBK, YFBV, YFCB, YFCF, YFCS, YFCU, YFCV, YFCZ, YFDN, YFDZ, YFEA, YFEG, YFER, YFET, YFEX, YFFO, YFFP,
YFFR, YFFS, YFGL, YFHM, YFHQ, YFID, YFIE, YFIK, YFIQ, YGAA, YGAM, YGAW, YGCB, YGCN, YGCQ, YGED, YGEN, YGET, YGEZ, YGFA, YGFB, YGGA, YGGJ, YGGL, YGGR,
YGGU, YGGV, YGGW, YGHD, YGIK, YGIV, YGJD, YGJE, YGJO, YGJR, YHAD, YHAF, YHAG, YHAL, YHAR, YHAU, YHAV, YHBC, YHBE, YHBG, YHBM, YHBN, YHBT, YHBW, YHBY,
YHCB, YHCG, YHCM, YHDG, YHDH, YHDT, YHDV, YHEF, YHEJ, YHEL, YHEM, YHES, YHET, YHFR, YHFW, YHFX, YHGF, YHGH, YHHG, YHHH, YHHJ, YHHK, YHHP, YHHT, YHHU,
YHHW, YHID, YHIE, YHIM, YHIN, YHIP, YHIQ, YHIV, YHIX, YHJB, YHJD, YHJG, YHJJ, YHJK, YHJL, YHJM, YHJW, YIAC, YIAD, YIAF, YIAJ, YIAL, YIAM, YIAN, YIAO,
YIAY, YIBF, YIBG, YIBL, YIBN, YIBO, YIBP, YIBQ, YICC, YICE, YICG, YICH, YICI, YICJ, YICP, YIDA, YIDB, YIDC, YIDK, YIDQ, YIDR, YIDS, YIEH, YIEL, YIFE,
YIGA, YIGI, YIGL, YIGP, YIGU, YIHE, YIHI, YIHK, YIHM, YIHP, YIHQ, YIHV, YIHX, YIHZ, YIIE, YIIM, YIIS, YIIT, YIIU, YIIX, YIJP, YJBB, YJBG, YJBL, YJBM,
YJBQ, YJBR, YJCC, YJCO, YJCQ, YJCU, YJDA, YJDB, YJDE, YJEA, YJEE, YJEF, YJEI, YJEJ, YJEM, YJEN, YJEP, YJEQ, YJER, YJFF, YJFG, YJFK, YJFQ, YJFR, YJGA,
YJGB, YJGD, YJGG_1, YJGK, YJGN, YJGP, YJGR, YJHP, YJHQ, YJIE, YJIJ, YJIK, YJIM, YJIO, YJIR, YJIZ, YJJA, YJJI, YJJK, YJJM, YJJP, YJJU, YJJW, YKGA, YKGD,
YKGE, YKGF, YKGJ, YLBA, YLBB, YLEA, YMCD, YMFR, YMIA, YNFE, YNFF, YNFG, YNFH, YNFI, YNJA, YOAB, YOAH, YOBF, YPFI, YPHA, YPHC, YQFA, YQGB, YQGE, YQGF,
YQHC, YQIA, YQIC, YQIH, YQJC, YQJD, YQJF, YQJG, YQJI, YRAM, YRAN, YRAR, YRBA, YRBD, YRBG, YRBI, YRBK, YRDD, YRFA, YRFC, YRFF, YRFG, YRHA, YTFH, YTFM,
YTFN, YTFQ, YTFR, YTJA, YZGL, Z0023, Z0249, Z0250, Z0251, Z0252, Z0253, Z0254, Z0255, Z0256, Z0257, Z0260, Z0261, Z0262, Z0264, Z0266, Z0267, Z0268, Z0315, Z0336, Z0337,
Z0338, Z0346, Z0347, Z0402, Z0417, Z0419, Z0442, Z0462, Z0491, Z0608, Z0609, Z0615, Z0634, Z0639, Z0706, Z0707, Z0722, Z0870, Z0891, Z0892, Z0893, Z0946, Z0948, Z0960, Z0961,
Z0962, Z0964, Z0965, Z0966, Z0967, Z0968, Z0969, Z0970, Z0971, Z0972, Z0974, Z0977, Z0978, Z0979, Z1026, Z1089, Z1219, Z1288M, Z1290, Z1329, Z1333, Z1338, Z1352, Z1365, Z1378,
Z1426, Z1429, Z1430, Z1444, Z1446, Z1459, Z1466, Z1467, Z1475, Z1476, Z1477, Z1478, Z1481, Z1483, Z1486, Z1490, Z1492, Z1494, Z1495, Z1501, Z1533, Z1534, Z1538, Z1548, Z1550,
Z1551, Z1552, Z1553, Z1554, Z1555, Z1596, Z1601, Z1602, Z1604, Z1606, Z1607, Z1628, Z1629M, Z1634, Z1635, Z1636, Z1640, Z1643, Z1648, Z1664, Z1773, Z1774, Z1775, Z1776, Z1777,
Z1778, Z1781, Z1785, Z1797, Z1800, Z1803, Z1824, Z1829, Z1838, Z1843, Z1847, Z1849, Z1850, Z1851, Z1853, Z1854, Z1855, Z1856, Z1867, Z1876, Z1878, Z1887, Z1914, Z1918, Z1924,
Z1963, Z2042, Z2045, Z2060, Z2071, Z2088, Z2091, Z2092, Z2093, Z2094, Z2095, Z2096, Z2100, Z2120, Z2122, Z2142, Z2227, Z2259, Z2261, Z2265, Z2301, Z2317, Z2340, Z2343, Z2347,
Z2348, Z2353, Z2357, Z2362, Z2364, Z2369, Z2379, Z2384, Z2385, Z2395, Z2396, Z2397, Z2445, Z2557, Z2666, Z2771, Z2786, Z2881, Z2971, Z2972, Z2973, Z2975, Z2976, Z2977, Z2978,
Z2979, Z2980, Z2983, Z2985, Z2990, Z2991, Z3073, Z3081, Z3082, Z3083, Z3084, Z3085, Z3086, Z3087, Z3088, Z3089, Z3090, Z3091, Z3092, Z3097, Z3098, Z3099, Z3101, Z3107, Z3108,
Z3114, Z3115, Z3116, Z3122, Z3124, Z3127, Z3135, Z3156, Z3162, Z3231, Z3262, Z3292, Z3310, Z3311, Z3328, Z3341, Z3345, Z3352, Z3390, Z3391, Z3392, Z3394, Z3401, Z3494, Z3513,
Z3598, Z3600, Z3622, Z3624, Z3626, Z3719, Z3785, Z3917, Z3919, Z3934, Z3938, Z4045, Z4064, Z4065, Z4093, Z4106, Z4195, Z4316, Z4323, Z4331, Z4405, Z4695, Z4734M, Z4776, Z4789,
Z4801, Z4823, Z4832, Z4833, Z4849, Z4851, Z4855, Z4856, Z4857, Z4858, Z4861, Z4875, Z4878, Z4907, Z4966, Z4968M, Z4971, Z4999, Z5002, Z5009, Z5029, Z5092, Z5094, Z5160, Z5220,
Z5221, Z5222, Z5225, Z5415, Z5429, Z5430, Z5475, Z5522, Z5523, Z5684, Z5686, Z5688, Z5689, Z5690, Z5692, Z5884, Z5894, Z5898, Z5900, Z5932, Z6010, Z6017, Z6019, Z6022, Z6029,
Z6030, Z6034, Z6035, Z6036, Z6038, Z6039, Z6040, Z6041, Z6042, Z6044, Z6047, Z6048, Z6062, Z6067, Z6069, Z6070, Z6075, ZFP1, ZNTA
